Organism: Homo sapiens
Source: Harmonizome dataset CMAP Signatures of Differentially Expressed Genes for Small Molecules
Set type: small molecule perturbation
Association: gene-small molecule associations by differential expression of gene following small molecule perturbation
Measurement: gene expression by microarray

Increased expression (98):
- ACACA (acetyl-CoA carboxylase alpha)
- ADAM22 (ADAM metallopeptidase domain 22)
- ADM2 (adrenomedullin 2)
- AGTR2 (angiotensin II receptor type 2)
- AKR1B10 (aldo-keto reductase family 1 member B10)
- AKR1C1 (aldo-keto reductase family 1 member C1)
- AKR1C2 (aldo-keto reductase family 1 member C2)
- AKR1C3 (aldo-keto reductase family 1 member C3)
- AKT3 (AKT serine/threonine kinase 3)
- ANKRD40 (ankyrin repeat domain 40)
- ANP32A (acidic nuclear phosphoprotein 32 family member A)
- API5 (apoptosis inhibitor 5)
- ARNT (aryl hydrocarbon receptor nuclear translocator)
- ASAP3 (ArfGAP with SH3 domain, ankyrin repeat and PH domain 3)
- ATF6 (activating transcription factor 6)
- BAIAP2 (BAR/IMD domain containing adaptor protein 2)
- BAZ2A (bromodomain adjacent to zinc finger domain 2A)
- BCL2L14 (BCL2 like 14)
- C2CD2L (C2CD2 like)
- CADM3 (cell adhesion molecule 3)
- CD27 (CD27 molecule)
- CEND1 (cell cycle exit and neuronal differentiation 1)
- CFAP410 (cilia and flagella associated protein 410)
- CFAP70 (cilia and flagella associated protein 70)
- CLDN15 (claudin 15)
- CNTN1 (contactin 1)
- CORO1B (coronin 1B)
- CRABP1 (cellular retinoic acid binding protein 1)
- CYP2A6 (cytochrome P450 family 2 subfamily A member 6)
- DCN (decorin)
- DHODH (dihydroorotate dehydrogenase (quinone))
- DRP2 (dystrophin related protein 2)
- ECM1 (extracellular matrix protein 1)
- EIF4EBP2 (eukaryotic translation initiation factor 4E binding protein 2)
- ERN2 (endoplasmic reticulum to nucleus signaling 2)
- FECH (ferrochelatase)
- FRMD8 (FERM domain containing 8)
- FXR2 (FMR1 autosomal homolog 2)
- GABPB1-IT1 (GABPB1 intronic transcript)
- GCLC (glutamate-cysteine ligase catalytic subunit)
- GCLM (glutamate-cysteine ligase modifier subunit)
- HEG1 (heart development protein with EGF like domains 1)
- HMOX1 (heme oxygenase 1)
- HNF1B (HNF1 homeobox B)
- HS3ST2 (heparan sulfate-glucosamine 3-sulfotransferase 2)
- HSPA12A (heat shock protein family A (Hsp70) member 12A)
- HTR6 (5-hydroxytryptamine receptor 6)
- IL11 (interleukin 11)
- IL15RA (interleukin 15 receptor subunit alpha)
- ITIH2 (inter-alpha-trypsin inhibitor heavy chain 2)
- KCNS1 (potassium voltage-gated channel modifier subfamily S member 1)
- KRT6B (keratin 6B)
- LIG3 (DNA ligase 3)
- LRP6 (LDL receptor related protein 6)
- ME1 (malic enzyme 1)
- NAP1L2 (nucleosome assembly protein 1 like 2)
- NCAM1 (neural cell adhesion molecule 1)
- OLFML2B (olfactomedin like 2B)
- OSGIN1 (oxidative stress induced growth inhibitor 1)
- PADI2 (peptidyl arginine deiminase 2)
- PLA2G12A (phospholipase A2 group XIIA)
- PMAIP1 (phorbol-12-myristate-13-acetate-induced protein 1)
- PRMT3 (protein arginine methyltransferase 3)
- PSAT1 (phosphoserine aminotransferase 1)
- PTGDS (prostaglandin D2 synthase)
- RAD51D (RAD51 paralog D)
- RHO (rhodopsin)
- RPS17P5 (ribosomal protein S17 pseudogene 5)
- RPUSD2 (RNA pseudouridine synthase domain containing 2)
- S100A1 (S100 calcium binding protein A1)
- SH2D2A (SH2 domain containing 2A)
- SHB (SH2 domain containing adaptor protein B)
- SLC16A3 (solute carrier family 16 member 3)
- SLC25A28 (solute carrier family 25 member 28)
- SLC35D2 (solute carrier family 35 member D2)
- SLC48A1 (solute carrier family 48 member 1)
- SLC4A4 (solute carrier family 4 member 4)
- SLC7A11 (solute carrier family 7 member 11)
- STK38L (serine/threonine kinase 38 like)
- SULT1B1 (sulfotransferase family 1B member 1)
- TAF1 (TATA-box binding protein associated factor 1)
- TANC2 (tetratricopeptide repeat, ankyrin repeat and coiled-coil containing 2)
- TCF7L1 (transcription factor 7 like 1)
- TIAM2 (TIAM Rac1 associated GEF 2)
- TMBIM4 (transmembrane BAX inhibitor motif containing 4)
- TOM1 (target of myb1 membrane trafficking protein)
- TSN (translin)
- TXNRD1 (thioredoxin reductase 1)
- UBE3A (ubiquitin protein ligase E3A)
- UNC93B1 (unc-93B1 regulator of TLR signaling)
- VPS13D (vacuolar protein sorting 13 homolog D)
- WDTC1 (WD and tetratricopeptide repeats 1)
- ZFAND5 (zinc finger AN1-type containing 5)
- ZNF142 (zinc finger protein 142)
- ZNF197 (zinc finger protein 197)
- ZNF287 (zinc finger protein 287)
- ZNF419 (zinc finger protein 419)
- ZSCAN32 (zinc finger and SCAN domain containing 32)

Decreased expression (100):
DSG3 DLST PSG11 ABLIM3 ALOX12P2 XPNPEP3 CARS2 RAP1A BIK KIFC1 WWC2 TGFBRAP1 COBL LMO1 CHST12 YJU2 ACD PLCD1 TAP1 TFAP4 COLEC11 GOLM1 NR1H3 SLC38A12 CLDN11
SLC27A5 C5 PIGH VWA1 VPS37B CLCN1 PLEKHO1 ZHX2 ERCC2 BEST2 CRY1 MUL1 STK16 EMID1 TFCP2L1 DGCR5 PDZD7 KYAT3 FILIP1L KIF18A WDR62 CAV3 PARG GPRASP3 RORC
SLC2A8 ARRB2 NUBPL TOP6BL INSIG2 PCOTH TMEM176A PHC1 HINFP HEATR3 DNA2 LGMN PEMT JMJD4 ASPA REM1 PELP1 FADS2 EFNA3 MRNIP H1-2 NOD1 ARHGAP10 TCIRG1 MGA
PHKA1 RND1 IL7R CRY2 MPV17 FCHSD2 RAB8B TMSB4Y SSTR4 ALDH1A3 SETMAR MPPED1 LIN7B SURF2 TIMM22 PODNL1 DIXDC1 PAFAH1B2 ZBED8 GTF2H4 COLEC12 PKD2L1 CARTPT PLA2G2A CTDNEP1

Gene list: 15-delta prostaglandin J2-201
